Organism: Homo sapiens
Source: Harmonizome dataset Carcinogenome Chemical Perturbation Carcinogenicity Signatures
Set type: small molecule perturbation
Association: gene-small molecule perturbation associations by differential expression of gene following small molecule perturbation
Measurement: gene expression by L1000 assay

Increased expression (1000):
INPP1, UBQLN2, POLD4, ABHD4, P4HA2, CCDC92, DDB2, BLCAP, HSPA1A, CPSF4, MICALL1, LRP10, MCOLN1, IGFBP3, GFOD1, PAF1, GPC1, H2BC21, TCFL5, MVP, SMAD3, TIMP2, DFFA, EGR1, STX4,
TERF2IP, ASCC3, TIPARP, UBE2L6, SOCS2, CNPY3, FOSL1, PPP1R13B, ADRB2, FOXO4, SMIM40, PIK3CA, CEBPZ, CYCS, SYNE2, GNAI1, DUSP14, GADD45A, SHB, RFNG, MAP7D1, PLK3, EDN1, H2BC12, PPARG,
YPEL5, TSPYL2, ADGRG1, IER3, RBM15B, PPIE, IL1B, ICAM5, MMP24OS, NOTCH1, PRKCQ, TLR4, HPSE, UBE2Q1, SLCO3A1, TENT4A, MAFF, PTPN14, SUPT5H, GPR87, EPAS1, ZNF768, HSPBAP1, VPS28, TNIP1,
NCF2, WLS, SGCB, LOXL1, BAMBI, RUSC2, CDC42EP3, PIGT, CTSD, SYNPO, TRIB1, FUT1, GABARAPL1, GNL1, SLC4A1AP, SCRN3, HSPB1, RTF2, DHRS3, DUSP6, BACE2, ADO, SCAND1, PLA2G15, ATP6V1E1,
TLR3, ITFG1, TRAPPC14, MAD2L1BP, PMAIP1, PLEK2, GJB5, RPS6KA1, ZC3H12A, KIFBP, ALOX15B, TUBB6, RAI14, CIRSR, MMP2, FABP2, SIRT1, TNFAIP8L2-SCNM1, HSD3B2, CIAO3, STYK1, AIRIM, HPCAL1, TMC7, MAF,
PHLDA3, TESK1, C2CD2, PNRC1, IFNAR1, RALGDS, TP53I3, CYB561, MAPK13, SNX7, COG4, ABCG1, AOPEP, RGCC, DYRK3, RALB, CDPF1, PTPN6, OSER1, ZNF205, MTCH1, FOSL2, TGFB1I1, TNFSF14, ZW10,
H2BC11, IVNS1ABP, DNASE1L1, GABRE, PTGS2, ROM1, SLC27A3, SPSB1, ROBO3, CYP20A1, EPHA2, TREM2, RASAL2, DKK3, MAP7, TCIRG1, F11R, LOC127933115, LRRC49, LSR, FRS2, RAPGEF4, ABCB6, SMPD3, DOHH,
KLHL21, RNF44, LGMN, ABCC1, SIRPA, PEDS1, TGFB3, LCN2, MMP9, CDCP1, CTTN, ATG2A, FPGS, MAG, VPS11, BECN1, GBA1, NDRG1, ZNF79, BBC3, NGRN, FOXJ3, RIPK4, ERCC5, TUT1,
IRF9, DMRT1, LIN37, THAP10, SMURF1, PRR15L, PINK1, ZNF629, YIPF3, GAS6, PI4K2A, BAG6, TBC1D22B, SERINC1, SUPV3L1, MSRA, SPOCK3, TCF15, MYLIP, PRKAA1, RNLS, NR1H2, SLC12A6, FGFR2, NIT1,
ACVR2A, ZNF646, ZNF394, LARP6, CKMT1A, PHF1, DNAJC3, PPP1R15A, BTG3, RNF25, IL4R, THSD1, SPINT1, CTNNA2, GOLGB1, PTHLH, ZNF557, NCOA6, TES, APOBR, GSDMB, SDC4, SCPEP1, SHC1, CYTH2,
RNF139, CSNK1G1, BCAP31, MRPL33, MOCS1, DGKB, CPLX3, ST18, STX3, DCAF6, ANGPT2, CDH22, ADAM17, GADD45B, RIPK1, ZNF225, PHTF1, CYP4F11, E4F1, NVL, ZBTB22, DOCK5, SKIC2, CCNJL, VEGFC,
CUX2, KPNA5, WASHC5, EFNB1, NME8, IQCC, SYF2, GPR162, SNIP1, CNIH4, PARP6, RAB38, RB1CC1, RIPPLY2-CYB5R4, FLT1, LRPAP1, FBXO28, ELAVL3, MAPKAPK5, DERL1, CYFIP1, CAVIN1, TRIM8, TRIM11, CCL2,
GOLT1B, EGFR, ARHGEF2, CDIP1, LPAR3, CLEC5A, ARL4C, PRKCI, DYRK1B, TBX5, CES2, PLCH2, RGPD1, CCP110, TOMM40, GADD45G, RSF1, MAPK8, ELL2, FEZ2, C2CD2L, DBNDD2, KLHL36, ODR4, FAM246A,
AOX1, PROCR, ADGRD2, ZBTB43, JUN, TAF2, ARPIN-AP3S2, TSHZ2, DNALI1, IPO13, PEA15, LYRM2, PTPRF, ARID5B, MAN2C1, BPNT2, CALHM2, MAGEA11, TMC5, DKK2, JCAD, PPP1R13L, ZNF195, MEGF8, SYNGAP1,
MOCS3, CD9, TRIM13, SLC10A3, PAFAH1B2, LRRTM2, PLA2G4C, ZNF574, BCAR3, PLA2G4A, ADAMTSL2, MSR1, ITCH, MMRN2, IDS, GSDME, NABP1, CASS4, CXXC4, TENM4, ELF4, HAND2, DMTF1, MEF2C, CDK18,
TMEM212, DOCK3, EMC3, MSMB, ZNF141, TEAD3, PPARD, YAP1, ZNG1A, SLC6A8, ARHGAP22, CLCN4, POLR3C, RBM41, ZNF362, ARL15, FNDC3B, KCNJ5, SLAMF8, HSF2BP, TOMM34, STON1-GTF2A1L, FEZF2, LAMB3, TBC1D15,
TBXA2R, SEMA3E, GRB7, FMNL3, MAMLD1, ITGA2, MILR1, HTR2C, ARAP1, RNFT1-DT, CTNND1, CRISP2, VDR, IQSEC2, SPATA31C1, SLC27A6, CYP11B1, VAMP3, BAK1, KAT6B, GPR85, PER1, NUAK1, WNT6, CAB39,
MAGIX, MYH1, RCBTB2, RBM7, MMP25, JAG1, BHLHE41, RBFOX2, ZBTB3, ATP1B1, PRKCD, ZBTB48, COQ8A, ADGRF1, MYCL, ISL1, MXI1, AFF4, UNC13A, GALR1, RABGGTA, CCDC144A, CDIPT, TRAPPC6A, CSNK1E,
DCSTAMP, PARP11, FOXF2, ATF3, ZNF358, ARL14, BSDC1, PAQR5, FDXR, IFT54, KDM6B, CTF1, SLC4A3, HECTD3, RNF19B, PKP2, SERINC3, ABCA1, CEBPE, LPCAT4, NT5E, RAB11FIP2, OCRL, OLR1, FGF3,
NUP155, SLC19A3, ALDH7A1, TOR1A, ZNF227, CPM, CGB8, TNFSF9, CHST15, LOC124900275, PTPN4, ZXDB, CLK3, ARID4B, DAAM2, SLC6A3, GRM3, PTK2B, PRICKLE3, SREK1IP1, APH1B, SLC1A3, ARIH1, KANK3, TIGAR,
EMC7, OSMR, SEMA3F, GLRX, MCCC1, BTG2, KIAA0930, MYO5A, PTPRR, CDK5RAP1, SLC67A1, PSEN1, ZFP36, IL1RAPL1, FAIM, UBFD1, SRD5A2, ZNF423, RBBP6, CAMK1D, DNAJA2, LOC102723713, ZNF224, PRPF3, ZNF155,
OSGIN1, KLHL24, CCDC57, CCSER2, NHERF2, MEAF6, CHD8, NSDHL, PRSS21, SLC22A4, RASGRP3, DDR1, KLF11, CHMP1B, MON1B, RAB13, RPE, TEX14, C5AR2, S100A13, IFT70A, FERRY3, PDLIM7, COL17A1, HSD17B3,
MIDEAS, IL17RA, MMP28, DUSP11, PLEC, ZNF219, TAS2R9, HSFX2, KIDINS220, SLC25A28, WDR26, R3HCC1L, MCC, DRD1, EHD2, ARC, INHA, SPANXB1, LY6G5C, SKIL, P3H2, CPLANE1, SOX2, STEEP1, CCDC28A,
CRX, KLHL4, CBL, DPYSL3, RNF40, GCC1, RNF13, ZCCHC14, FOXJ2, LRRC8E, BDKRB1, ZKSCAN4, CSRNP2, TCP11, JHY, USP27X, GNGT1, TRPM4, ZNF532, HPCAL4, MAGI2, EXD3, ARMCX4, DNAJC28, CLIP4,
FBRS, OPLAH, RIN1, CNPY4, LY6H, CDKN2B, ZSWIM8, TDP2, PGK2, PPP1R2C, CBR1, MTMR1, EIF6, PI3, CYP11B2, TRIM22, CPTP, KIAA0408, CDK9, PIWIL2, CDC42EP1, MEPCE, RHOG, ITGA5, BRDT,
MEF2D, NDUFB7, ST8SIA3, SNAI2, UFC1, POLH, ARAP3, EMSY, SIX3, ELMO3, PRCC, IRAG2, ADIRF, ALDH3B1, CD55, SCN4A, ZBED5, CARD10, ORMDL2, LYN, TWF2, SNX13, DHX16, GNL2, MINDY1,
POGK, SLC6A2, PERP, TSC22D3, FRRS1L, ENTPD2, ANKRA2, CAMSAP2, CYSLTR1, H1-2, SPEG, FBXL18, ERBIN, STK16, JPH2, TMEM156, HDAC7, GDE1, RAD51C, LRRC41, MEA1, SEPTIN4, TEX13A, HTR1E, OSBPL2,
DHX57, NPTX2, HBEGF, TEP1, SCN9A, LRIT1, IFT38, CAMSAP1, STK10, EPN3, BMS1, KDM5A, REL, CYP26A1, KDR, ETV6, TASL, CAMTA2, KCNK1, GDI1, FABP4, MAPKAPK3, KDM6A, ZPBP, HSPA1B,
TRPC6, ATG12, EMCN, PRKAG2, CXCR4, EGLN3, MEIS2, SYCP1, C3AR1, KRT12, RYR2, TSR3, IFT140, ATP6V1H, OFD1, PCYT1B, KCTD17, KANSL1L, PTPRS, LTC4S, TENM1, PHF21A, FABP6, ZNF804A, CHAC1,
PLA2G7, NPHP1, TRPV6, CALCRL, GHITM, CDKL3, IQSEC3, SUPT4H1, SHARPIN, PCDH1, TOX4, TIGD6, EPPIN, PRDM9, VSX1, BCL6, TRMT1L, CCDC181, FAM32A, SLC18A3, TBC1D17, MDM2, PPL, TRIM38, TSC22D1,
HHLA2, OTULINL, PLEKHM2, FOLR3, DDA1, ITGA1, SEMG2, DAGLA, CLIP3, RTL10, TFAP2A, MAPRE3, AKIP1, CORO2A, MLLT11, NADSYN1, SPSB3, EDEM1, CCR3, MTRR, UBR2, PIK3IP1, RGPD8, APOBEC3G, TOR4A,
SH2D3A, TRIM23, HSPB3, SERPINB8, PAOX, TM6SF1, BACE1, GDAP1L1, RSL1D1, IRS2, KDM3A, POU2F3, ADCY10, MRC1, KATNIP, TGFB1, IGSF6, OTUD7B, JOSD1, GID4, HOXD11, TACR2, ALAS1, ACYP2, MYH15,
CNPPD1, CYP11A1, PRRC2C, HSD17B14, SLC2A4, SH3BP5, PCSK5, HBP1, SEMG1, YY1AP1, GPR25, ADORA2B, RETREG2, AP4S1, GCNT4, SOX30, DNAJB5, ACTL8, EFHC1, PLXNB2, BCAS2, CRIPT, SRSF4, CEMP1, APOBEC3C,
SUGCT, TUFT1, GNAT2, ULBP2, ZMYM5, GATA6, RAB3B, GABRG3, DHX32, LAMB4, NUPR1, CRIM1, PRSS16, LMO3, NSG2, CALCOCO1, CAMTA1, ZNF214, ZBTB7A, TAF13, CREBL2, H2BC17, ACOT9, FLT4, TP63,
MAPK8IP3, RPF1, PSORS1C1, TULP2, ADAM28, CD52, TDRD3, RPS6KA2, MOG, LOC128125814, COL4A6, SMIM10L1, ADRB1, MUC2, HOXD3, MAFK, NHLH2, MSH4, CIC, MSI1, CAPN1, DLGAP4, RPS6KA5, SORCS3, SLC29A3,
DRAM1, MAP3K2, ESM1, MMAB, GTF2F1, GM2A, RGL2, MUC13, KCNJ2, ANKZF1, NFKBIL1, MAP1LC3B, CHRNE, FGF5, EIF2B4, WDR13, P4HTM, PORCN, SSX1, CCDC90B, TEF, ZPR1, CFLAR, PRKN, MYO7A,
ABHD6, ETV7, DYNC1I1, TRIT1, TEX11, WAC, SCGB1A1, ZNF500, TBPL1, FAM149B1, TP53BP2, SARS1, PREPL, OPN1MW3, FIS1, WHR1, GPN2, DOK7, CLCA4, EIF5A2, AMOTL2, CRYGB, NUP58, ADAM30, ELP3,
GPR45, TRIM49B, TUSC3, PRMT8, DNAJC5, SLC14A1, KLHL20, CRMP1, UTP25, RC3H2, TAPBP, MAP2K5, SAP30L, SRI, SH3GL3, HDAC4, RBM22, KRT8, VPS9D1, PDE5A, RRAGC, BEST1, RRH, PPM1D, HERC6,
KLF7, SNAPC2, PCK1, VAV1, NDUFAF7, CACNA1C, SRRM2, PSG5, ADAMTS8, ARF3, PPIP5K1, BRD2, ATP2B3, SLC9A7, PHLDA2, SST, FAM153A, PPP2R2D, DDX19B, H2BC3, CCRL2, BEX4, PTPRE, HTATIP2, NEK7,
CYP17A1, FBXL6, CSGALNACT2, ZSCAN26, HIC1, BORCS8, PLEKHO1, TRIM68, WBP4, FSTL3, MKLN1, ALOXE3, PIP5K1A, ASAP1, RNFT1, HOXD1, TP53AIP1, PICK1, TPPP, AIPL1, SCD5, ISYNA1, PTCRA, DEGS1, SART1

Decreased expression (677):
TCTN1, PLK1, CDC20, PSMG1, CDKN1B, LBR, UBE2C, ETFB, PYCR1, POLE2, NT5DC2, RPIA, PCBD1, B4GAT1, MYC, PGM1, DHRS7, FGFR4, NUP85, CCNA2, PLEKHJ1, HMGA2, SUV39H1, PCCB, EIF4EBP1,
STMN1, TOP2A, CDK4, MELK, BLMH, MYBL2, DCTD, CNDP2, MRPL12, PCK2, CEBPA, TIMM9, BIRC5, PARP1, LOC124907782, DCK, KIF14, CTSL, TM9SF3, LDHD, HMGCS1, HADH, CASP7, ACAA1, PECR,
USP6NL, G3BP1, CCNB2, VGLL4, AKR7A2, SOAT2, TMEM97, PXMP2, EPB41L2, CHEK2, PEG10, FABP5, PRPSAP1, UGDH, NNT, RPS4Y1, PHGDH, SCCPDH, CENPA, PAICS, ZNF586, GCSH, ANXA7, CDK1, POP5,
DAG1, PROS1, TMED10, NCK2, NFIL3, PAFAH1B3, HMMR, KIF15, APOH, POLR1A, MIS18A, ST6GALNAC2, CDKN3, DLGAP5, C5, UROS, ALG6, THAP11, CHMP6, PTGES3, GALK1, SLC5A6, HACD3, ENOPH1, PEBP1,
PSME1, SPAG5, FDFT1, LYPLA1, RBM14-RBM4, NCAPH, POLR2I, IFRD2, SERPINC1, NUP37, SRMS, SEPHS1, GNAS, TLCD3A, MPHOSPH9, PIGN, ASF1B, ELOVL6, STUB1, POLA2, ABCE1, VASH2, MAP3K4, COG2, SLC25A13,
NUP210, SHCBP1, RFC3, RIOX2, TUBG1, AURKA, XPO1, TRMT5, AARS1, KIF11, PHYH, MTHFD1, MKRN2, TK1, USP1, MCM10, ANAPC5, LPGAT1, CENPE, NIT2, PSRC1, KIF4A, SNRPF, ITGB3BP, GCAT,
ITGAE, HDAC2, DNMT3B, TFDP1, JPT1, TMPO, NEK4, ERBB2, NUDCD3, SRSF2, ARL6IP4, NUP93, EPRS1, CCNF, SLC17A9, TACC3, ORC6, CASP3, CRYL1, PIMREG, GET1, PBK, ITIH3, NUP43, MTA1,
TIMM17B, KIF18B, APOC3, MRPL19, CCNE1, ERBB3, MRPS7, POLK, PGAM4, XPOT, ZNF83, PCNA, SELL, RTRAF, BLTP2, S100B, SMARCE1, TPX2, PYGL, SLC27A5, TATDN2, SHMT1, ALDOC, CDC25B, MYH10,
BRCA1, ITIH2, ISOC1, EZH2, HJURP, GFUS, NPM3, YIF1A, TIMELESS, MAD2L1, SAA4, TCERG1, LAGE3, RAB15, DEPDC1, WASHC4, HMGN2, TRIM28, SNRPA, PLK4, LSM5, CD320, SLC25A10, APOA2, TFB1M,
PPP1R8, ZDHHC14, SLC66A2, ZBTB24, MRPL58, PRMT1, RFC2, LMNB1, UBE2S, POLE, COPZ1, GDPD3, HEATR3, CCT6A, ELAVL1, HMGB1, SPC25, HNRNPM, PMPCA, HEATR1, AGXT, NIPSNAP1, TRAK2, PPM1H, FKBP3,
SACM1L, EXO1, ANGPTL8, CHPT1, AMBP, RAN, ADSL, CDC6, SRSF3, IMPA2, POLD1, HNRNPA2B1, POLD2, BCL7B, PUS1, CHAF1B, EVL, ATP5MC1, CDCA3, SMARCB1, TESC, ASGR2, SERPINE1, ICMT, PFAS,
TDP1, FKBP11, LOC102724652, GGH, AGMAT, RAMP3, ADISSP, APTX, CENPU, LARP1, STOML2, FAAP100, GLB1, LRRC20, SNRPD2, RLIG1, SPDL1, IDE, ANXA6, CLTC, HNRNPA3, PSMD10, SRSF9, APOM, PSMA3,
ASNS, NME4, CSTF3, TROAP, GAMT, PPA2, ACO1, SERPINF1, SKA1, ERAL1, U2SURP, PRUNE1, LSM7, GPS1, DAZAP1, BORA, LARS2, FBXO5, GLRX5, LARS1, ASGR1, LSM3, SERPINA7, MRPS2, CDH19,
BLM, FGA, KDELR2, AHSG, SERPINA3, NDUFB6, KIF2C, A1CF, GSTCD, GOLGA3, MPZL1, ISLR, WDR18, UBE3C, GINS2, DCXR, URB2, TBC1D10C, BAHCC1, TMEM109, PAXIP1, LIME1, EIF4E, RIOX1, DEK,
ALDH8A1, NCAPG2, PCYT2, PTBP1, ZNF84, YKT6, DHFR, IQGAP2, ABL1, PHB1, SERPIND1, SKIC8, SERPINA6, POLDIP2, STAMBP, MTHFD2, CELA3A, ANAPC15, VRK1, INCENP, ATP5F1A, SCAMP4, TRAPPC3, HSPA14, TALDO1,
FECH, GMDS, GTPBP6, ECHS1, PEPD, DCPS, CCDC85B, SCUBE2, MLLT10, LSM2, TMA16, ERCC6L, HGD, UNC119, ABCD3, IFITM2, RUVBL1, PUF60, FAM216A, HMGN1, UXT, ASPSCR1, SLC37A4, IMPDH2, WRAP53,
TRIB3, DHRS11, CLN6, TXNDC5, CCNB1, UBE2N, CADPS2, SNX11, DAO, APPL1, UTP20, HPRT1, SMARCC1, ASMTL, MXRA8, CCT4, ZNF134, FGB, RHOT1, EXOSC9, TOP2B, DIP2C, DHTKD1, UBE2G2, E2F5,
MIA, S100A1, CRLF3, CSE1L, MRPL3, EEIG1, ARHGAP19, SRPRB, ZNF419, ZNF76, KNG1, MUC7, CAMKK2, SNX5, ESD, SCRG1, GLDC, RGN, CPB2, SEC13, AXIN1, BTBD2, COL6A3, NEIL3, FBF1,
SEC23IP, PPIH, ATF5, CDT1, LIPC, SMARCD2, ALAD, SPCS3, DNMT3L, GTSE1, SNRNP25, AUNIP, SERPINA10, PAH, PRODH2, EIF2D, GINS1, RUVBL2, HMGB2, MOCS2, CHST10, ETNK2, GEMIN2, ANP32B, MACROD1,
ERH, SETD1B, STIL, HDAC1, CHI3L2, PRSS2, SEMA4D, TTR, GPN3, TYR, ZBTB25, THOC7, DCLRE1A, SUMO4, SHMT2, CDC7, FXYD1, ZNF207, MPC1, ALG3, SPHK1, ERO1A, HMBS, ERP29, HPD,
TRIP13, AK4, SIGMAR1, AACS, TMEM50A, TRAP1, ARF5, CDCA8, GDI2, FAHD2A, RPH3A, MAK16, SLC2A4RG, ACOT2, IFT81, CNIH1, SNX10, PRPF4, TIA1, WDHD1, HSPBP1, UBP1, TUBB, TGDS, DUT,
ARHGEF10L, CCT7, HSD17B10, WDR43, SELENOF, DCP2, SEC61A1, CPNE3, GTF2H5, ARPC1A, GMPPB, PLGRKT, UGT2B28, KCNE4, LRRC40, MRPS27, ICAM3, SLIRP, APEH, VCAN, TMEM9B, GNE, NAT9, TTF2, QPRT,
G6PC3, PLS1, IGF2BP2, PRSS58, U2AF2, RPL36AL, MYO5C, PSMB1, PIPOX, MTCH2, RFC5, AZGP1, RAD54L, HDAC6, MYD88, HLA-DRB4, POLA1, PLEKHB1, KIF18A, HNRNPD, PSME3, GLYAT, MLANA, BUB1, JARID2,
EPHA1, ACOX1, LOC102724594, ZNF236, SUMO2, LRRC59, GRHPR, SYNGR2, ENOSF1, XPO7, PCDHGA3, SESN1, DENR, DCPH1, NLE1, ASPM, DTYMK, ZNF443, C1QBP, NHP2, DHX29, AFM, FZD7, SLC25A20, GATM,
PRDX1, WDR82, MCM5, KIFC1, ALDH1A1, PLCXD1, FBXO31, SNRPD3, DNAJC15, HNRNPR, GNB1L, DNAAF2, GC, KRT85, CARS2, DDX3Y, LOC107985101, FTCD, TMEM120B, CMPK1, CHFR, ZNF107, PUS7, PDSS1, ELOVL2,
COL5A2, ENO1, HDAC3, SERBP1, KPNA2, IL16, ANP32A, ARID3A, TSLIG3A, RAB26, MCMBP, TPGS1, HBQ1, PKLR, SLC9B2, TOR3A, MKI67, NSMCE4A, CCDC86, TCP1, GRSF1, ZNF32, TMEM161A, SEPTIN7, PLG,
NANOS3, IARS1, P4HB, GLT8D1, SUMF2, AMDHD2, PDE3B, BATF3, TCIM, RRP1B, IFT20, EIF3B, CLIC4, ACOD1, UBE2NL, MTTP, PPP1CA, HELLS, ABCG5, CPNE1, COL18A1, HSD17B11, CDK6, PARPBP, FNBP1L,
CTSW, PTP4A2

Gene list: CRCGN011_HEPG2_24H:C23
mitoxantrone 1.25 um perturbation at 24 h in HEPG2 (Carcinogenome)
